Organism: Homo sapiens
Source: Harmonizome dataset LINCS L1000 CMAP Signatures of Differentially Expressed Genes for Small Molecules
Set type: small molecule perturbation
Association: gene-small molecule associations by differential expression of gene following small molecule perturbation
Measurement: gene expression by L1000 assay

Increased expression (57):
- 1060P11.3
- ADM (adrenomedullin)
- AKR1C1 (aldo-keto reductase family 1 member C1)
- ALDH2 (aldehyde dehydrogenase 2 family member)
- ASNS (asparagine synthetase (glutamine-hydrolyzing))
- ASS1 (argininosuccinate synthase 1)
- BGN (biglycan)
- CD163 (CD163 molecule)
- CD55 (CD55 molecule (Cromer blood group))
- CDKN1A (cyclin dependent kinase inhibitor 1A)
- CEBPB (CCAAT enhancer binding protein beta)
- COL8A2 (collagen type VIII alpha 2 chain)
- CTH (cystathionine gamma-lyase)
- DDIT3 (DNA damage inducible transcript 3)
- DDIT4 (DNA damage inducible transcript 4)
- DNAJB1 (DnaJ heat shock protein family (Hsp40) member B1)
- ETV5 (ETS variant transcription factor 5)
- FOXO4 (forkhead box O4)
- GAGE3
- GCLM (glutamate-cysteine ligase modifier subunit)
- GDF15 (growth differentiation factor 15)
- GLUL (glutamate-ammonia ligase)
- GPM6B (glycoprotein M6B)
- HK2 (hexokinase 2)
- HMOX1 (heme oxygenase 1)
- HSPA1A (heat shock protein family A (Hsp70) member 1A)
- HSPA6 (heat shock protein family A (Hsp70) member 6)
- KCMF1 (potassium channel modulatory factor 1)
- KLHL21 (kelch like family member 21)
- MAN1A1 (mannosidase alpha class 1A member 1)
- ME1 (malic enzyme 1)
- MT1M (metallothionein 1M)
- NELL2 (neural EGFL like 2)
- NFE2L1 (NFE2 like bZIP transcription factor 1)
- NRCAM (neuronal cell adhesion molecule)
- PCK2 (phosphoenolpyruvate carboxykinase 2, mitochondrial)
- PIR (pirin)
- PMAIP1 (phorbol-12-myristate-13-acetate-induced protein 1)
- PSAT1 (phosphoserine aminotransferase 1)
- RB1CC1 (RB1 inducible coiled-coil 1)
- SEC14L1 (SEC14 like lipid binding 1)
- SEZ6L2 (seizure related 6 homolog like 2)
- SLC30A1 (solute carrier family 30 member 1)
- SLC3A2 (solute carrier family 3 member 2)
- SLC7A11 (solute carrier family 7 member 11)
- SPRED2 (sprouty related EVH1 domain containing 2)
- SQSTM1 (sequestosome 1)
- STC2 (stanniocalcin 2)
- STK38L (serine/threonine kinase 38 like)
- TPP1 (tripeptidyl peptidase 1)
- TSC22D3 (TSC22 domain family member 3)
- TXNRD1 (thioredoxin reductase 1)
- UCHL1 (ubiquitin C-terminal hydrolase L1)
- USP7 (ubiquitin specific peptidase 7)
- VEGFA (vascular endothelial growth factor A)
- XBP1 (X-box binding protein 1)
- ZFP36 (ZFP36 zinc finger CCCH-type)

Decreased expression (45):
FST TIMM9 ADD3 NDN NFIB CCNE2 JUN VCAN GINS2 ENPP2 NFKBIA SFRP1 CCL19 EDN1 SEC23A GADD45B CIRBP UBE2E1 TIPARP MCM6 IL33 SRPX NOLC1 C3 CYTH1
SOX4 HOXA5 KRT7 GPX1 MARCKSL1 SERPINE2 PXDN HOXA10 GINS1 CCN1 FEN1 DPYSL3 MCM2 CCND2 F3 CD47 SRSF7 PRKAG2 ALDH1A3 IER3

Set: BRD-A28105619_curcubitacin I_HA1E_6.0_h_10.0_um
